# DDR1 knockdown 96h HA1E

Organism: Homo sapiens
Source: Enrichr library L1000 Kinase and GPCR Perturbations
Set type: genes differentially expressed after knockdown, knockout, mutation or overexpression of the named gene
Resource: https://clue.io/

Up-regulated or higher (300):
WASL, OR7E19P, ST3GAL1, CD101, PACC1, ADGRB2, OMD, ZBED4, CEP162, MTM1, ZNF343, ECE1, L2HGDH, LINC00342, CD93, CIRSR, ZNF224, PIPOX, LRTM1, KIF17, SMNDC1, ZNF419, ERC2-IT1, AMBP, ZNF277,
MATR3, EIF1AY, CCDC177, SLC43A1, PPEF1, GRTP1, RUNX3, PICALM, PCDHGA8, BIRC7, ADAM22, DOCK3, KIF22, LOC100130741, PRKAA2, WRNIP1, CSAD, EDRF1, KDM8, ZIC4, ARHGAP6, CERS6, ENTPD7, LYRM9, SIVA1,
RAPGEF4, MAGEB1, KDM5D, BCAS4, LSM14B, RNFT1, POP7, GPX5, GDF9, DDX27, RIPPLY3, PLA2R1, IFNA14, BAZ2B, GRIN2B, USP29, SZT2, JAG1, RAD50, TREM1, FRMPD4, XRCC6, HOXD9, CYP11A1, RNF17,
CIB2, SETDB1, ITSN1, ADAMTS6, WIPI2, LOC441204, GPD2, KAT7, ZBTB25, USP34, MC2R, TECTA, PTTG2, KDM4A, ZNF638, DPPA4, GNG7, RREB1, CCNO, LOC100130331, PDE6D, CCDC30, FGFR2, UBE2B, ZC3H7B,
MEP1B, IFNA1, P2RY6, ADH7, CAMK2B, ZSCAN16, KLF17P1, RBP4, KPNA1, SLC24A1, RRAGB, THRA, IKZF2, SLC5A4, ADCYAP1R1, ACOT11, UBC, CNOT8, ADARB2, FARS2, MAU2, ZNF44, CD1D, XPC, KIAA1549L,
APOA2, APOBR, LCOR, MDM2, ANKMY1, FUT9, CASP9, MKS1, MZF1, GABRA5, IFT38, ZNF576, RAP2B, VIM, MASP2, TAF6, TAAR3P, METTL4, SNRNP35, GABRG2, EPHA5, DNAJB6, CRACDL, TCAF1, ADAM8,
CHRNB4, TAT, VPS37C, PATJ, DDX42, CCNG2, VAV1, MINDY3, EVI5, APAF1, MGA, NAA40, CEBPA, CFAP46, DLX4, MAGEA10, PTENP1, MOSPD2, ACTA2, SMARCA1, PTPRB, INTS3, MADCAM1, NLRP3, RAB40A,
STK10, PIDD1, L3MBTL1, NPEPPS, ZNF518A, UNC119, RAD17, BSN, SYF2, HES2, TBX1, FOXF1, ZNF839, TBX4, PDCD6, CNGB1, DKFZP434C153, TRPV6, ZNF442, ARID3A, MTMR9, SNAPC4, CNOT4, ELK4, ZNF124,
LOC284244, BTN2A1, VPS53, DOP1A, GLT8D1, BTN2A3P, TAC3, SRGAP3, CEACAM8, NBR2, LARP7, ABHD18, DLGAP1, BCL2L2, FETUB, LILRA1, GLUD1, ADGRF1, CACNG3, FAS, CLEC16A, CREM, IKBKB, DGKG, RPS14,
LOC729164, NMT1, KCNQ2, ACKR5, LRP1B, MBTD1, CLPX, NSUN7, SLC17A7, HS2ST1, MORC2, TBR1, SCN9A, OSGIN2, PRKAG2, MAL, NCOA1, SETX, ELOVL6, OGT, FLT1, ITGB1, DBF4B, FAM106A, NYX,
BMPR2, TAF6L, LPAR2, ZNF287, NFATC2IP, IQGAP1, IFNA21, ANKRD26, SAP30L, MTF1, TTLL5, TKFC, FCHSD2, AMOT, GAPDH, FRAS1, ARL4D, SCN3B, PTEN, GLE1, WDR91, HOXA7, RAB4B, DYRK1A, MED25,
TNNI3K, SYN2, SMIM14, AKAP5, TAS2R4, P2RX2, RTF1, ZFP2, TBX10, HOXA2, C1orf115, MLLT10, UGT2A3, B9D2, C5, PEX1, PAFAH1B2, TRIM52, GATA3, RNF31, ADAM3A, ACVR1B, NDUFAF7, HEMK1, CBLIF

Down-regulated or lower (300):
PWP1, DNM1, SMYD5, DNAJB12, TRPM3, HAO2, NOP16, KPLCE, APOM, LARGE1, SLC30A5, CRHR2, CLCN1, KPNA3, IKZF4, SGCB, OR2F1, MPIG6B, GP9, COG4, N4BP2L2-IT2, TSPO2, KMT2D, SLC6A13, TEX28,
RAX, PCYT1B, MGAT5, PPP2R5A, SLC5A1, ANP32CP, NUDCD3, FAM66D, APBB1IP, MSN, CDKN2B, GNAT3, CDKL5, ATP2C1, PTPN11, CABP2, IL36G, LENEP, TMCO1, VCX2, OR7A17, RPL9, TCP11, NPAS3, TEDAR,
NAA35, PPARG, ASIC4, DOK3, DESI1, KIF1C, CCNL2, NTN3, PLOD3, KCNC2, RPL30, BLVRA, WNT2B, NUP88, SMO, TES, CACNA1B, PELI2, CDC14A, GDAP1L1, SLC13A2, DPH2, SOCS7, TMEM208, STAMBPL1,
RTCB, CST8, IDH3B, STUB1, PGAP4, MORC1, SLC22A6, TRGV5, PCDHB13, GUCA1B, MTNR1B, GFER, YEATS4, DNAJA3, CCDC134, ATAD3A, ATP1B1, MOS, SCN7A, POU3F1, APC2, NT5M, PFDN4, CENPB, OR10C1,
CKS1B, SEPHS1, IGHV5-78, ME1, PSPN, NDUFB7, NACA2, PCYT2, IRS4, TPSD1, NECTIN1, DNAAF8, NIN, PCCA, KLK12, CCDC28B, IFT140, SYT2, MT2A, CLASP2, BRF1, ERBB2, WNT6, DKC1, GPT,
POLR2L, H1-1, RPS3A, CNGB3, NOCT, ENTPD2, GRB10, FOXN1, MTMR1, PBOV1, PSG5, FLJ11710, NRG1, ARK2N, CRYGC, CASR, PHLDB1, DDAH1, CAPN10, IL12RB2, CHRNB3, AHDC1, GSTT4, POLQ, GNAT1,
ITPR3, PILRA, OLA1, PVT1, PGRMC1, LOC57399, TAF9, P4HA2, HGSNAT, DRD2, BIRC5, PLA2G3, ZNF593, DGKE, PYGO1, ZBTB7C, SLC25A42, NSUN5, CAPZB, GLMN, FUT5, ATP5F1B, DNAH9, CCN2, TSSK1B,
AQP6, AQP2, CADM4, IGFBP3, KDM4C, ATP5MC3, TNP1, LINC03124, PAK4, MIOS, SLC66A1, ZSCAN12, ALOXE3, TAGLN, ATP6V0A2, SGCD, KRT37, SLC4A7, ACAT1, MS4A5, SLC9A5, KCNH1, TMPRSS11E, PFN1, TSPAN15,
ZPR1, ODAD2, JAK3, FSTL1, ARAP2, LMNA, PCDHB11, DAO, HMGB3P1, PADI1, LIME1, SLC20A2, IGLV3-19, PIGQ, CCNB1, LCE2B, IPO4, SCLY, PCBD1, EPHB2, AMACR, LYZL6, ZNF24, SH3PXD2A, ATP2A1,
CLN6, CFAP410, FOXP3, PPIB, LINC01565, FASTKD4, NEO1, C3orf36, ADAMTSL4, RND3, IST1, CCN1, OR3A2, RSU1, EIF4G2, PRDM16, THAP3, COL4A1, BCL2L10, NENF, DRG1, SLC39A4, SBNO1, KCNH4, GFRA2,
RPS6KA6, MTHFR, SLC66A3, FGF3, UBE2N, SMAD6, CSTF2, FAM76A, MTMR8, INSL6, GDNF, ATP5F1C, SHH, CRCP, GPR31, ESRRB, AMELY, NPAS1, HABP4, PXDN, NME1, FAM110D, NOL10, FGF18, CPNE6,
SEMA4F, RELB, PNLIP, TEC, PRKACG, SDAD1, C1orf50, MTCH2, CCSER2, ADAMTS8, KSR1, CLDN9, RPS12, SOD3, NCLN, ITGAE, SCGB1D2, FGF8, SFXN3, TRMT61A, MECR, LAG3, RPSA, FXN, IL17RC
